# ACTA1

Organism: Homo sapiens
Source: CM4AI KOLF21J CRISPRi Gene Perturbation Atlas, Harmonizome

Up-regulated genes (253):
AADACL3, ABCB11, ABCF2, ACE2, ACP4, ADAM12, ADGRG7, AHSG, AMN, ANKK1, ANKRD2, ANXA2R, APCDD1, ARHGAP15, ARHGDIG, ARL13B, ARL5C, ARR3, ATOH8, BAP1, BHLHA9, BSND, C11orf97, C22orf15, C4orf17,
C8orf88, CARNS1, CASR, CBLN2, CCDC116, CCN6, CCR3, CD22, CD8B, CDC37L1, CDH22, CFAP119, CMTM5, CNTD1, COL6A5, CPA2, CPA3, CRYAA, CRYGB, CRYGC, CSRP3, CTRB1, CTXND1, CYP2C19, CYP4A22,
DAPK1, DIPK1A, DMTN, DNAAF4, DNAJC19, DOCK4, DUSP15, ECI2, EFCC1, ERICH6B, ETV7, EVA1A, FEZF2, FGB, FGFBP1, FNDC7, FPR3, FREM2, FRMD8, G6PD, GABRD, GAD2, GALNT15, GCDH, GCNT3,
GCOM1, GFI1B, GGNBP2, GGT5, GJA5, GNA15, GOLGA8O, GPR107, GPR85, GPRC5A, GPRC6A, GRAPL, GREM1, HBA1, HLA-DMB, HNF1A, HYAL1, HYPK, ICAM4, IHH, INPP5E, INSL3, INSYN1, IRAG2, ISL1,
ITGA8, ITK, JUND, KCNC2, KCNE1, KCNH3, KLHL33, KLHL6, KRT17, LANCL3, LCN9, LDLRAD2, LEUTX, LGALS14, LIN7A, LOC107986837, LORICRIN, LOXHD1, LPAR5, LRSAM1, LRTM3, LSM10, LYVE1, MB, MRC1,
MSMP, MUC6, MYBPC3, MYCBP2, MYOC, MYOCOS, NCCRP1, NCK1, NHLRC4, NIM1K, NOTCH2NLB, NPIPA6, NUDT18, OGFOD2, OPRL1, OR14A2, OR2A1, OR2A14, OR4M2, OR56A5, OR5H2, OR7D2, OR9Q1, OTUD6A, P2RY13,
PADI1, PALMD, PAX5, PCDH20, PCDHA7, PCDHGA12, PDGFRB, PEX7, PGCKA1, PI16, PLCXD3, PLGRKT, PLIN1, PLPPR1, POPDC2, POTEI, POU5F2, PPP4R3B, PRAP1, PRIM2, PROZ, PRRT1B, PRSS22, PSMB10, PTH2,
PTK6, PTPN3, PTPRQ, PTX3, QRFP, QTMAN, RAB9B, RAD51AP2, RGL4, RGPD4, RGS9BP, RIN1, RUSF1, RXRB, S100A14, S100G, SAMD4A, SCN10A, SELE, SERF1B, SETDB2, SHISA8, SHOX, SIGLEC15, SIL1,
SIX2, SLC10A6, SLC22A11, SLC22A13, SLC28A1, SLC28A3, SLC31A2, SLC4A4, SLC51B, SLC6A13, SLCO2B1, SLFN11, SMIM23, SMPDL3A, SNX22, SP140, SPATA31A1, SPATA31A6, SPATA46, SPDYE8, SPHK1, SPMIP10, SPNS2, STARD10, STARD6,
STRC, SUSD2, SYT15, TAS2R46, TBC1D21, TCEAL4, TEX50, TGM6, TIMD4, TK1, TMC7, TMEM106A, TMEM150B, TMEM39B, TMPRSS6, TRHR, TTL, TUBA3E, VAX2, VWC2L, WDR4, WDR97, ZC2HC1B, ZKSCAN5, ZNF317,
ZNF367, ZNF541, ZNF761
